Organism: Homo sapiens
Source: Enrichr library LINCS L1000 Chem Pert
Set type: genes differentially expressed after treatment with a drug or compound
Resource: https://clue.io/

Up-regulated or higher (55):
- ABCC2 (ATP binding cassette subfamily C member 2)
- ADRA2B (adrenoceptor alpha 2B)
- AGAP2 (ArfGAP with GTPase domain, ankyrin repeat and PH domain 2)
- ATG9A (autophagy related 9A)
- ATP2B3 (ATPase plasma membrane Ca2+ transporting 3)
- BMP15 (bone morphogenetic protein 15)
- BMP8A (bone morphogenetic protein 8a)
- C11orf71 (chromosome 11 open reading frame 71)
- CACNA1G (calcium voltage-gated channel subunit alpha1 G)
- CAPZA2 (capping actin protein of muscle Z-line subunit alpha 2)
- CASP6 (caspase 6)
- CCHCR1 (coiled-coil alpha-helical rod protein 1)
- CDC42BPA (CDC42 binding protein kinase alpha)
- CDK10 (cyclin dependent kinase 10)
- CHD1L (chromodomain helicase DNA binding protein 1 like)
- CREB3L1 (cAMP responsive element binding protein 3 like 1)
- CRELD2 (CRELD disulfide isomerase 2)
- CSNK2A1 (casein kinase 2 alpha 1)
- DCTD (dCMP deaminase)
- DICER1 (dicer 1, ribonuclease III)
- DNAI2 (dynein axonemal intermediate chain 2)
- DR1 (down-regulator of transcription 1)
- DUSP3 (dual specificity phosphatase 3)
- DYRK1B (dual specificity tyrosine phosphorylation regulated kinase 1B)
- ECEL1 (endothelin converting enzyme like 1)
- EGF (epidermal growth factor)
- EZH2 (enhancer of zeste 2 polycomb repressive complex 2 subunit)
- FPGS (folylpolyglutamate synthase)
- GNAT1 (G protein subunit alpha transducin 1)
- GPR22 (G protein-coupled receptor 22)
- HCG4B (HLA complex group 4B)
- HEMK1 (HemK methyltransferase 1, mitochondrial release factors N(5)-glutamine)
- HERC6 (HECT and RLD domain containing E3 ubiquitin protein ligase family member 6)
- HNF4G (hepatocyte nuclear factor 4 gamma)
- HTATSF1 (HIV-1 Tat specific factor 1)
- HUS1 (HUS1 checkpoint clamp component)
- IFNA2 (interferon alpha 2)
- IKBKE (inhibitor of nuclear factor kappa B kinase subunit epsilon)
- IRS4 (insulin receptor substrate 4)
- MBNL1 (muscleblind like splicing regulator 1)
- MLNR (motilin receptor)
- MOG (myelin oligodendrocyte glycoprotein)
- NHLRC2 (NHL repeat containing 2)
- P2RY13 (purinergic receptor P2Y13)
- P4HA2 (prolyl 4-hydroxylase subunit alpha 2)
- PDE4DIP (phosphodiesterase 4D interacting protein)
- REG1CP (regenerating family member 1 gamma, pseudogene)
- REX1BD (required for excision 1-B domain containing)
- RNF167 (ring finger protein 167)
- SH3BP5 (SH3 domain binding protein 5)
- SLC35A1 (solute carrier family 35 member A1)
- TAF4 (TATA-box binding protein associated factor 4)
- UBQLN2 (ubiquilin 2)
- UTP14A (UTP14A small subunit processome component)
- ZKSCAN5 (zinc finger with KRAB and SCAN domains 5)

Down-regulated or lower (47):
ABCG1, ACTL7A, AGRN, AKAP9, ANAPC5, BMAL1, BNC2, CACNA1A, CACNA1I, CASKIN2, CCDC144A, CCR4, CD47, CDC16, CHD3, CHL1, CHN2, CLN3, COIL, CROCCP3, CRYBB1, DSP, ELK4, EP300, EPS8L2,
ESRRA, FOXM1, FZD7, GFRA3, GRB14, GRM8, H2AZ2, JMJD7, KCND3, MAPK13, METTL4, MISP, NOC2L, PLS1, POLD4, POP4, RPAP1, TMEM109, TMEM258, TOR1A, TRIM2, ULK2

Gene list: CPC013 A549 24H-st4029573-10.0
